Set: BRD-A46186775_HYDROCORTISONE PHOSPHATE TRIETHYLAMINE_A549_24.0_h_10.0_um
Species: Homo sapiens
Database: Harmonizome dataset LINCS L1000 CMAP Signatures of Differentially Expressed Genes for Small Molecules
Set type: small molecule perturbation
Association: gene-small molecule associations by differential expression of gene following small molecule perturbation
Measurement: gene expression by L1000 assay

Increased expression (51):
- 1060P11.3
- ABHD6 (abhydrolase domain containing 6, acylglycerol lipase)
- ACP3 (acid phosphatase 3)
- ADRB2 (adrenoceptor beta 2)
- ARHGAP6 (Rho GTPase activating protein 6)
- ATP1A1 (ATPase Na+/K+ transporting subunit alpha 1)
- CCND2 (cyclin D2)
- CEACAM6 (CEA cell adhesion molecule 6)
- CITED2 (Cbp/p300 interacting transactivator with ED-rich tail 2)
- CLCA4 (chloride channel accessory 4)
- CLIC5 (CLIC family member 5)
- CYB5A (cytochrome b5 type A)
- CYP4B1 (cytochrome P450 family 4 subfamily B member 1)
- EDNRA (endothelin receptor type A)
- EIF1B (eukaryotic translation initiation factor 1B)
- FKBP5 (FKBP prolyl isomerase 5)
- FXYD3 (FXYD domain containing ion transport regulator 3)
- GADD45B (growth arrest and DNA damage inducible beta)
- GLRX (glutaredoxin)
- GREB1 (growth regulating estrogen receptor binding 1)
- GULP1 (GULP PTB domain containing engulfment adaptor 1)
- HBB (hemoglobin subunit beta)
- HPGD (15-hydroxyprostaglandin dehydrogenase)
- IGL (immunoglobulin lambda locus)
- ITGB1BP1 (integrin subunit beta 1 binding protein 1)
- KLK3 (kallikrein related peptidase 3)
- MAOA (monoamine oxidase A)
- MCL1 (MCL1 apoptosis regulator, BCL2 family member)
- MME (membrane metalloendopeptidase)
- MSMB (microseminoprotein beta)
- MSRB2 (methionine sulfoxide reductase B2)
- MTSS1 (MTSS I-BAR domain containing 1)
- NDN (necdin, MAGE family member)
- ODC1 (ornithine decarboxylase 1)
- PEG3 (paternally expressed 3)
- PER1 (period circadian regulator 1)
- PPP3CA (protein phosphatase 3 catalytic subunit alpha)
- S100P (S100 calcium binding protein P)
- SCGB1A1 (secretoglobin family 1A member 1)
- SIK1 (salt inducible kinase 1)
- SLC19A2 (solute carrier family 19 member 2)
- SLC26A3 (solute carrier family 26 member 3)
- SLC2A3 (solute carrier family 2 member 3)
- TARP (TCR gamma alternate reading frame protein)
- TES (testin LIM domain protein)
- TMPRSS2 (transmembrane serine protease 2)
- TSC22D3 (TSC22 domain family member 3)
- TSPAN8 (tetraspanin 8)
- TXNIP (thioredoxin interacting protein)
- VAMP8 (vesicle associated membrane protein 8)
- ZFP36 (ZFP36 zinc finger CCCH-type)

Decreased expression (36):
HPRT1, SFRP1, PMP22, SYNJ2, TM4SF1, PRKCA, ANXA1, BAX, GPRC5B, ID4, PALLD, MYOF, PTPRN2, MAP7, PTGS2, PROM1, IER3, CD44, LPP, SOX9, CADM1, MGLL, COTL1, FOSL1, TCF4,
RAP1GAP, PTN, PAWR, SPARC, NR2F1, ID2, PGBD5, CSRP1, IGFBP3, MCOLN1, BICC1
